Hemicastration Spermatogenesis-Related Methylation Testis GSE95692 1
Mus musculus, Enrichr library RNAseq Automatic GEO Signatures Mouse

Study: GSE95692
Set type: genes differentially expressed between conditions of a GEO RNA-seq study

Up-regulated or higher (250):
Potefam3b, Zfp748, H2-Eb1, 1700109H08Rik, Gm14595, Gm7073, Gm7950, Spaca1, Gm3182, Gm10487, Gm8719, Cadm2, Lyzl1, Zfp982, Gm10377, 4930550C14Rik, Tma7, Upb1, Lrrc43, Gm20736, Iqcf5, Pierce2, Sumo1, Spaca7, Morn2,
Iqcf4, Tomm7, Irak1bp1, Toporsl, Col26a1, Gm14151, Vcam1, Zfp998, 4921528I07Rik, Irf8, Gm6741, 5031410I06Rik, Ppp1r42, Gins1, Gm6121, Gm17019, 1700001F09Rik, Gm6558, Mad2l1bp, Chct1, Smco4, Itgb3bp, Frem3, Gm7556, Gm5169,
Sdad1, Emc2, Hyal5, Potefam3a, Drc11, Lrrc34, AC182748.3, Gm3115, Sycp3, Adam20, Gpbp1, Gm16430, Gm4332, Trnt1, Gm11444, Gm15387, Flacc1, Zfp759, Polr2k, Gm14590, Efcab3, Gm10058, Gm3476, Ppp1r2-ps6, Gm8159,
Dynlt2b, Mdm4-ps, Gm5935, Mroh9, Cyct, Zng1, Crisp2, Pdcl2, 4921504E06Rik, Dnajc2, Brix1, Ctnna3, Aard, Spmip11, Glipr1l1, Gm3029, Psph, Prkg1, Gm3486, Tapbpl, Cfap299, Spata45, Slxl1, Slco6d1, Ptprt,
Gm6660, Gm3149, Or4n4b, Fam228b, Gm12080, Clec2h, Ift74, Tsga13, N4bp2l2, Spdye4c, Dpy30, Gm7233, Cenpq, Rsph9, Gm3573, Kcnb1, Speer4b, Cibar1, Acrv1, Zfp607b, Spata33, Cst9, Mtf2, Rmdn2, Ube2u,
Adam29, Adam26b, Gml2, Fabp9, 1700001J03Rik, Sel1l2, Pramel3d, Spa17, Hormad1, Spam1, Gm14434, Gm20852, Gm11383, Clhc1, Gm2012, Snrpg, Gm45038, Gm15517, Trpm6, Gm3696, Chchd3, Snrpf, Btbd35f28, Utp14a, Lrif1,
Gm14253, Slc35g2, Pfdn4, Gm6465, Gm4945, Gm14525, Gm3676, Cetn3, Zscan21, Cfap97d1, Bub1, Cox7b2, Gm21103, Ccdc70, Star, Shcbp1, Phf8l, Srsf3-ps, Tmsb15b2, Fam181b, Gm42927, Gm10297, Gm8127, Ccdc122, Ccdc184,
Gm5168, Cfap95, H2-Ab1, Acyp1, Sycp1, Gm3543, Cst12, Pdcd5, 1700019A02Rik, Pfdn5, Gm16405, Inhca, Gm4836, Ssmem1, Gm17131, Zbbx, Tesl2, Ccdc172, Zc3h11d, Tex54, 4933424G06Rik, Cetn4, Gm10647, Gstt2, Zfp600,
Ksr1, Gm6760, Fsip1, Zmynd8, Eqtn, 9530002B09Rik, Meig1, Serpini1, Bbs7, Amn1, Atp5if1, Gm14594, 2900092C05Rik, Caps2, 4930513O06Rik, Cfap90, Gm6565, Spag5, A330070K13Rik, 1700013D24Rik, Spata9, Ttc23l, Ms4a19, Rftn2, Gm5458,
Tenm4, Mageb5, CAAA01000182.1, Syce3, Snrnp27, Dynlt2a2, Etd, Gm17132, Treml6, Serpinb9b, Gm7350, Gm614, Cps1, Gnpda2, Gm8279, Ube2v2, Psmc3ip, Gm10376, Serpinb9h, Gm28557, Adam26a, Gm3138, Speer1c, Gm8122, Slc9c1

Down-regulated or lower (250):
Cdcp1, Prss8, Ptgs1, Gprc5c, Sult1c2, Itm2b, Adh1, Defb40, Wfdc13, Acat2, Chd9, Rnase9, Wars1, Asb11, Miga1, Cldn8, Tbx3, Cad, Ehf, Pcdha5, Wfdc8, Serpina1f, Adgre5, Prom2, Cdh1,
Glb1l2, Pgap3, Hoxb2, Cyb561, Comt, Ido1, Aoc1l3, S100a8, Mep1a, Ptges, Adcy8, Pcp4, Pgm5, P2rx1, B2m, Spint3, Mfrp, Defb38, Eddm3b, Inmt, F2rl1, Dpp4, Serpine2, Perp, Rnf128,
Ceacam10, Msrb1, Prrg3, Slc35f2, Pdha1, Mal2, Shh, Mlph, Mthfd1l, Speer1n, RP23-325D10.3, Acta2, Ly6f, Hacd4, Trpv6, Serping1, Pou3f3, Wfdc15b, Prps2, Atp13a4, Pate1, Gda, Hoxb8, Ly6l, Krt5,
Ssr4, Defb2, Ltf, Rspo3, Wfdc16, Dsc2, Spink10, Cltrn, Irak1, Kcnc4, Slc38a4, Trim2, Des, Atp2b3, Enpp1, Synpo2, Phf19, Tubb6, Frmpd4, Slc46a2, Krt7, Defb28, Cpm, Cd24a, Sh3bgrl3,
Wnk2, Foxred2, Kcnk1, Defb43, Ptgs2, Pax8, Slco2a1, Npy, Ccnd2, Stc1, Rab17, B3galt2, GM17732, Clcn5, Capn5, Rps4x, Slc7a4, Pate9, Cdc50b, Jak2, Cbs, S100a14, Gpx3, Wfdc10, Hspb8,
AY761185, Speer1m, Arl4c, Defb9, Akr1c19, Cuzd1, Krt19, Smarcd3, Slc1a1, Serpina16, Abca3, Gpnmb, Hoxb9, Spink14, Bmpr1b, Defb37, Ulbp3, St14, Clic3, Crip1, Cxcl14, Ly6e, Krt8, Apod, Rnase12,
Edn3, Chst10, Cwh43, Foxi1, Tacstd2, Pdlim3, Csrp1, Scnn1a, Ly6a, Adgrg6, Abcb5, Bsph2, Stat5a, Speer1a, Krt18, Clca3a2, Rab15, Irx1, Ca3, H2-Aa, Emb, Gm34701, Rab25, Gm7334, Slc7a15,
Ggta1, Egr1, Cutal, Clcnkb, Wnt7b, Tpm2, Mboat1, Defb10, Sat1, Fxyd4, Nipal4, Sorbs2, Tpm1, Rnase1, Fhl1, Ldhd, Cyp2j13, Pate6, Lgals3, Atg4a, Tagln2, Wls, Erbb3, Acbd7, Defb1,
Gk, Wfdc6b, Igfbp5, Capn1, Lrp2, Ramp1, Spinkl, Slc26a3, Lcn12, Gm16411, Pllp, Col2a1, Myo1b, Pnmt, Abca2, Akr1b7, Got2, Slc9a6, Mmp7, Gm10267, Spink5, Ptgds, Atp6v1g3, Meox1, Suox,
S100a16, Cers4, St6galnac3, Ch25h, Spink8, Wfdc9, Sptlc3, Tfap2b, Cnn1, Crisp1, Upk3b, Cd74, Smarca1, Syn2, Tagln, Tmem238l, Gldc, Gstm7, Gm8929, Ces5a, Rprm, Cd52, Rpl10-ps3, Npc2, Adam7
